Gene list: ALPL
Organism: Homo sapiens
Source: Harmonizome dataset CM4AI KOLF21J CRISPRi Gene Perturbation Atlas
Set type: gene perturbation
Association: gene-gene perturbation associations by differential expression of gene A following perturbation of gene B
Measurement: gene expression by RNA-seq
alkaline phosphatase, liver/bone/kidney. There are at least four distinct but related alkaline phosphatases: intestinal, placental, placental-like, and liver/bone/kidney (tissue non-specific). The first three are located together on chromosome 2, while the tissue non-specific form is located on chromosome 1. The product of this gene is a membrane bound glycosylated enzyme that is not expressed in any particular tissue and is, therefore, referred to as the tissue-nonspecific form of the enzyme. The exact physiological function of the alkaline phosphatases is not known. A proposed function of this form of the enzyme is matrix mineralization; however, mice that lack a functional form of this enzyme show normal skeletal development. This enzyme has been linked directly to hypophosphatasia, a disorder that is characterized by hypercalcemia and includes skeletal defects. The character of this disorder can vary, however, depending on the specific mutation since this determines age of onset and severity of symptoms. Alternatively spliced transcript variants have been described. [provided by RefSeq, Apr 2010] (NCBI Entrez Gene Database, 249)

Increased expression (210):
NOTCH4, CLDN9, IL17D, PTPN7, LEP, KLHL6, SIGLEC15, POLDIP3, C20orf144, TCF20, MOBP, CXorf58, PPP1R27, SLC4A9, CTXND1, TAS2R5, IZUMO3, PNMA5, WNT3A, TM4SF20, PCDHB1, PGAM4, TMPRSS11F, HLX, ZNF492,
SACK1B, LIPH, S100G, SPAM1, NANOS3, TXNDC8, PRELP, OR10A2, GJA10, PECAM1, GFI1, SLC5A11, THRSP, OR51M1, LGR5, BMP6, LBX2, ATOH7, DIRAS3, ADH1A, SLC30A2, CCL5, WT1, LRRC52, LCORL,
PLCH2, DMRTC1B, BATF, OLFM4, SCNN1G, DIO3, KRABD1, TAF9B, PLCZ1, C1QTNF9B, MYL10, L3MBTL3, TSPAN8, GPR37L1, GATA3, RD3, HTRA4, PNLIPRP3, OR9H1, FAM240A, CSP2, PEAK3, DEFB131B, TBXT, ST6GALNAC1,
CAPN3, GATA4, CNTN6, HNF1A, FCGR2A, LOC124903317, MAGEB3, DDC, MTCL3, P2RY6, PCLO, SBK3, SCRT2, MYH13, PGC, LRRC71, ARHGAP15, SAMD11, PGA3, AP3B2, CLEC17A, C6orf118, CFAP45, CCDC116, ZAP70,
DEFB118, CPZ, SOWAHA, OR56A3, RAD51AP2, KCNS2, PCP4, EMX2, NPBWR1, KRT12, PAG1, LRRC74B, SLC30A10, PAGE2B, PSORS1C1, MC5R, TSPAN32, ZNF471, CMTM5, TBXA2R, DRD3, CTSF, LHX5, LYPD5, DCT,
MSMP, OTP, GAS2L2, TIAL1, IP6K3, B4GALNT1, C2CD4A, MUC16, TEKT5, HRCT1, HOPX, KLK11, ITGB2, FCRLB, PRAP1, C8orf74, NWD1, HTR4, KIAA1755, SLC34A3, IRX5, TMPRSS12, FRMPD1, DEAF1, SSX4,
THEMIS, FAM199X, SLC38A11, IL33, CEACAM20, HRG, FOXP3, OR51Q1, GRAP2, GRP, MYL2, TPPP, TRPM6, DGAT1, LUZP1, XK, ZCCHC10, IGSF9B, SLITRK5, ANGPT4, REEP1, NHEJ1, UNC80, SNX10, NOL9,
TMEM87A, RAB14, TNFRSF19, TTC16, AWAT1, RTN4RL1, ZNG1C, TMEM248, USP45, TRPC4AP, TMEM170A, MBD6, SURF2, CHST1, ARHGAP1, VPS37A, FAM111A, HMGCL, KLHL25, SMIM15, PNMA8B, RAE1, GINS4, LY6G5B, NTM,
FOXO3, TBC1D12, INO80C, AP5M1, CLSTN3, POLE, ZFX, ATRAID, NRP1, HSPG2

Decreased expression (95):
- DNM3 (dynamin 3)
- RBPJL (recombination signal binding protein for immunoglobulin kappa J region like)
- SCIMP (SLP adaptor and CSK interacting membrane protein)
- ADAMTS18 (ADAM metallopeptidase with thrombospondin type 1 motif 18)
- AURKC (aurora kinase C)
- DHDH (dihydrodiol dehydrogenase)
- FLAD1 (flavin adenine dinucleotide synthetase 1)
- PAPOLA (poly(A) polymerase alpha)
- OR2A42 (olfactory receptor family 2 subfamily A member 42)
- ELMO3 (engulfment and cell motility 3)
- DNAAF2 (dynein axonemal assembly factor 2)
- RPS19BP1 (ribosomal protein S19 binding protein 1)
- MOGAT3 (monoacylglycerol O-acyltransferase 3)
- TP53INP2 (tumor protein p53 inducible nuclear protein 2)
- ESR1 (estrogen receptor 1)
- POLB (DNA polymerase beta)
- TEKTIP1 (tektin bundle interacting protein 1)
- PPIB (peptidylprolyl isomerase B)
- HSD17B12 (hydroxysteroid 17-beta dehydrogenase 12)
- ABCC2 (ATP binding cassette subfamily C member 2)
- ZC3H11C (zinc finger CCCH-type containing 11C)
- CPLX2 (complexin 2)
- NUDT4B (nudix hydrolase 4B)
- DNASE1L1 (deoxyribonuclease 1 like 1)
- GNG2 (G protein subunit gamma 2)
- VWC2L (von Willebrand factor C domain containing 2 like)
- ADM5 (adrenomedullin 5 (putative))
- ZNF581 (zinc finger protein 581)
- EDAR (ectodysplasin A receptor)
- MIA (MIA SH3 domain containing)
- C7orf57 (chromosome 7 open reading frame 57)
- DNAI1 (dynein axonemal intermediate chain 1)
- GJA9 (gap junction protein alpha 9)
- SDR9C7 (short chain dehydrogenase/reductase family 9C member 7)
- SH2D7 (SH2 domain containing 7)
- NAPSA (napsin A aspartic peptidase)
- BTC (betacellulin)
- CFAP74 (cilia and flagella associated protein 74)
- PARP3 (poly(ADP-ribose) polymerase family member 3)
- RSPH6A (radial spoke head 6 homolog A)
- ARSI (arylsulfatase family member I)
- GOLGA8T (golgin A8 family member T)
- PMP2 (peripheral myelin protein 2)
- CYP2C8 (cytochrome P450 family 2 subfamily C member 8)
- MAMDC4 (MAM domain containing 4)
- CABCOCO1 (ciliary associated calcium binding coiled-coil 1)
- ATP5MGL (ATP synthase membrane subunit g like)
- KISS1 (KiSS-1 metastasis suppressor)
- P2RX3 (purinergic receptor P2X 3)
- SNTN (sentan, cilia apical structure protein)
- GLTP (glycolipid transfer protein)
- TMT1B (thiol methyltransferase 1B)
- PRSS55 (serine protease 55)
- DYNAP (dynactin associated protein)
- PAPSS2 (3'-phosphoadenosine 5'-phosphosulfate synthase 2)
- TMIGD3 (transmembrane and immunoglobulin domain containing 3)
- SPAAR (small regulatory polypeptide of amino acid response)
- EPN3 (epsin 3)
- SIVA1 (SIVA1 apoptosis inducing factor)
- BAG6 (BAG cochaperone 6)
- WBP4 (WW domain binding protein 4)
- FCHSD1 (FCH and double SH3 domains 1)
- DIDO1 (death inducer-obliterator 1)
- CNTNAP1 (contactin associated protein 1)
- CXXC4 (CXXC finger protein 4)
- ZNF613 (zinc finger protein 613)
- MICU2 (mitochondrial calcium uptake 2)
- PAFAH1B1 (platelet activating factor acetylhydrolase 1b regulatory subunit 1)
- NUBP2 (NUBP iron-sulfur cluster assembly factor 2, cytosolic)
- LRRN1 (leucine rich repeat neuronal 1)
- MYBBP1A (MYB binding protein 1a)
- CSMD2 (CUB and Sushi multiple domains 2)
- RHBDL3 (rhomboid like 3)
- IL15 (interleukin 15)
- QTMAN (queuosine-tRNA mannosyltransferase)
- ALPL (alkaline phosphatase, biomineralization associated)
- BEAN1 (brain expressed associated with NEDD4 1)
- C1orf116 (chromosome 1 open reading frame 116)
- RUNX2 (RUNX family transcription factor 2)
- SUN2 (Sad1 and UNC84 domain containing 2)
- HAGH (hydroxyacylglutathione hydrolase)
- RPL18A (ribosomal protein L18a)
- IQGAP3 (IQ motif containing GTPase activating protein 3)
- NEFL (neurofilament light chain)
- FBXO42 (F-box protein 42)
- SLC1A2 (solute carrier family 1 member 2)
- BBS5 (Bardet-Biedl syndrome 5)
- DNAJC14 (DnaJ heat shock protein family (Hsp40) member C14)
- EXOC6 (exocyst complex component 6)
- MRPS34 (mitochondrial ribosomal protein S34)
- NDUFB1 (NADH:ubiquinone oxidoreductase subunit B1)
- PRSS3 (serine protease 3)
- EXOSC5 (exosome component 5)
- MAF (MAF bZIP transcription factor)
- ATP6V0A2 (ATPase H+ transporting V0 subunit a2)
